Organism: Homo sapiens
Source: Harmonizome dataset Carcinogenome Chemical Perturbation Carcinogenicity Signatures
Set type: small molecule perturbation
Association: gene-small molecule perturbation associations by differential expression of gene following small molecule perturbation
Measurement: gene expression by L1000 assay

Increased expression (19):
TBX2, CHMP6, SNAP25, HSD17B11, SSBP2, SLC37A4, CARMIL1, TRIM13, KLHL21, ADGRE5, TIMM22, GARRE1, DDX42, YTHDF1, FGL2, CSNK1A1, KCNK3, CD40, ANAPC10

Decreased expression (12):
- SCYL3 (SCY1 like pseudokinase 3)
- YME1L1 (YME1 like 1 ATPase)
- CAB39 (calcium binding protein 39)
- SLC25A46 (solute carrier family 25 member 46)
- HMG20B (high mobility group 20B)
- TMEM109 (transmembrane protein 109)
- ACAA1 (acetyl-CoA acyltransferase 1)
- DERA (deoxyribose-phosphate aldolase)
- BLCAP (BLCAP apoptosis inducing factor)
- RPS5 (ribosomal protein S5)
- PSMD2 (proteasome 26S subunit ubiquitin receptor, non-ATPase 2)
- TRIP12 (thyroid hormone receptor interactor 12)

Gene list: CRCGN015_MCF10A.TP53.M_24H:M03
nitromethane 11.09 um perturbation at 24 h in MCF10A.TP53.M (Carcinogenome)
